Organism: Mus musculus
Source: Enrichr library Gene Perturbations from GEO
Set type: genes differentially expressed after knockdown, knockout, mutation or overexpression of the named gene
Resource: http://www.ncbi.nlm.nih.gov/geo/

Up-regulated or higher (419):
Zfand5, Nav2, Aamdc, Anxa2, Tpm4, H2-Aa, Rpl27a, Rpl3, Nisch, Inpp4a, Tmed3, Psmb5, Lamp1, Pkm, Gas1, Copb2, Igsf10, H2-K1, Lilrb4b, Eno1b, Dap, Eif2s3x, Nras, Csnk1a1, Fto,
Rps3a1, Scd2, Rps5, Ptms, Aopep, Mgp, Tmem119, Ywhaz, Rars1, Ndfip1, Angptl2, Ndufa5, Serping1, Col1a2, Cd164, Csf1r, Lum, Ppp3ca, Cyb5r3, Amot, Pgk1, Ankrd1, Myh1, Col3a1, Cpe,
Ly6e, Rpl21, Rpl22l1, Tmod3, Rraga, Ca3, Arl6ip1, Pdk4, Tnni1, Tspo, Sh3bgrl, Tmsb10, Add1, Igf2, Serp1, Cfd, Napa, Rpl41, Sypl2, Mapk6, Reep1, Col6a2, Hnrnpa2b1, Ndufa2, Eln,
Prss23, Akr1b1, Sfr1, Rhob, Anxa11, Rtn4, Mcrip1, Gatm, H2-Eb1, Emp1, Cstb, Col6a3, Tuba1c, Ubl5, Psma3, Marchf6, Prnp, Bud31, Dnajc8, Rplp1, Rpl27a-ps4, Ccl8, Eif3g, Ociad1, Akirin2,
Nutf2, Rpl28, Rps11, Ahnak, Nrep, H19, Polr2l, Ddb1, Actg1, Gnas, Pcdha12, Septin7, Rps7, Lmna, Hint1, Rpl19, Itm2b, Hrc, Crip1, Cog6, Bgn, Ube2e1, Arl2bp, Trak1, Aimp2,
Cd93, Uqcr10, Rpl13, Plp2, Esd, Gm11847, Serpinb6a, Xirp1, Rps27rt, B2m, Cltc, Tmem129, Capns1, Marcks, Rbm3, Tnfaip2, Pcolce, Hspb8, Sun2, Mbnl1, Itm2a, Trp53inp2, Rps28, Ppp2r5c, Gm11353,
Arhgdib, Cox6a1, Prkar1a, Ctss, Selenof, Pcbp1, Ccng1, Rhoc, Tmem176b, Itgb1, Ubap2, Rps15a, Myom2, Tagln2, Timp1, Rab18, Sdhd, Ndufs3, Uqcrq, Col6a1, Eid1, Msn, Dmpk, Hspa8, Nudt4,
Mpp1, Mrps24, Ctsl, Txn2, Cd9, Atp5c1-ps, Stbd1, Ccnl2, Ptma, H2bc4, Mt2, Gstp1, Srp14, Cited2, Maged2, Cdc42, Col4a2, Scx, Dstn, Hmgn1, Myadm, C1qb, Gm6570, Col5a1, Atp5po,
Psma2, Atp6v1g1, Plac8, Dynll1, Bmi1, Tmem70, Rps27a, Cfl1, Tmem43, Vcl, Mmp12, Ctsb, Ftl1-ps2, Col1a1, H2-Ab1, Mpeg1, Rbbp4, Hsp90b1, Cd55, Phtf2, Gadd45a, Rflnb, Myl4, C4a, Rpl34,
Rrad, Psmc6, Ndufa13, Lyz2, Ccl9, S100a13, Arpc2, Psap, Cyba, Rps3, Pabpc1, Lgmn, Furin, 2610042L04Rik, Rps18-ps6, Bzw2, Gltp, Qdpr, Atp6v0c, Lamp2, Limk1, Arl6ip5, S100a6, Brk1, Snrpd2,
Cd81, Snx9, Tubb3, Mup1, Dnaja3, Tuba1a, Mt1, Lgals3, Serpinh1, Lgals1, Plpp1, Mrpl18, Rpa1, Pomp, B4galt1, Gamt, Npc2, Ptp4a2, Macf1, Eef1a1, Spg21, Tmsb4x, Cyc1, Postn, Acaa2,
Rhoq, Hspa5, Copa, Anxa1, Cd74, Lmo7, C1qc, Ly6a, Atp6v1d, Ccl2, Nptn, Cd53, Myl12b, Sucla2, Rps24, Npm1, Fstl1, Azin1, Pgam2, Ppic, S100a4, Gng5, H3f3b, Laptm5, Clic4,
Atxn10, Gorasp2, Chchd10, Smdt1, Actr3, Snx3, Jund, Calm2, Cdh5, Sgk1, Ndufab1, Sparcl1, Mir686, Shisa5, Cdkn1c, Rpl10, Rab5a, Rpl36, Sumo1, Ifitm3, Emp3, Atp1b3, Plac9, Gsk3a, Ank1,
S100a11, Ifi211, Mybph, Tmem165, Basp1, Gm10845, Tnnt1, Rpl6, Reep5, Rpl18, Itgav, Hypk, Rps10, Morf4l2, Ppia, Scn1b, Zfand6, Snx6, Fkbp1a, Gnai2, Peg3, Spp1, Rbbp7, Oaz1-ps, Slc25a11,
Cav3, Sparc, Tuba1b, Rpl5, Strn3, Rcan1, Tradd, Apoe, Rps26, Vbp1, Camk2b, Cript, Dnaaf10, Tubb6, Chrnb1, Dag1, Tyrobp, Rad21, Il10rb, Psma6, Rsrp1, Col4a1, Eif1b, Mrfap1, Hnrnph1,
Wdr1, Tubb5, Gm15772, Acta2, Cavin1, Akr1a1, H2-D1, Psmd6, Apobec2, Strap, Kif22, Gabarap, Actc1, H2-Q7, Cpt1a, Cd63, Anxa5, Uqcrc2, Chrna1, Hcfc1r1, Hif1a, Cav1, Dcn, Snrpe, Rpl7a,
Pdgfra, Sumo3, Stmp1, Col5a2, Wbp1, H2az1, Mylpf, Rnasek, Zranb2, Ywhag, Col15a1, Eif3c, Anxa4, App, Pdlim3, Pip4p2, Txn1, Rpl7, Jtb

Down-regulated or lower (181):
Abcb4, Acadm, Aco2, Acta1, Actn3, Acyp2, Adss1, Aldoa, Amd2, Anapc5, Ank, Ankrd2, Apba3, Aqp1, Arfgap2, Art1, Art3, Atl2, Atp2a1, Atp5mj, Atp5mk, Atp5pf, Bckdk, Bnip3, Bsg,
Cab39, Cd24a, Cebpb, Cebpd, Ckm, Ckmt2, Clip1, Cmbl, Coq10a, Cox6a2, Cox7c, Cox8b, Crat, Cystm1, Dbp, Ddit4, Dvl1, Dym, Ech1, Eci1, Eef1a2, Eef2, Egln1, Eif1, Eif4ebp2,
Elob, Eno3, Entpd4, Fabp3, Fdft1, Fkbp5, Fth1, Gaa, Gadd45g, Gapdh, Gm10221, Golga4, Gpd2, Grcc10, Gsn, Gys1, H1f2, Hadhb, Hba-a1, Hba-a2, Hbb-b1, Hbb-b2, Hipk3, Hk2, Hoxd8,
Hspa9, Idh2, Inmt, Ivd, Kcmf1, Kif1c, Klc2, Klf9, Klhl21, Kmt5a, Ldb3, Lpl, Maf1, Mapkapk2, Mb, Mdh2, Mef2c, Mfn1, Mgst3, Mid1ip1, Mknk2, Morf4l1, Pfn2, Mrpl51, Mstn,
Myh4, Myl1, Myl2, Myl3, Myom1, Myoz1, Ndufa9, Ndufb3, Ndufb5, Ndufb8, Ndufb9, Ndufs2, Ndufv1, Nfic, Nfix, Nipsnap2, Nop10, Npc1, Nr1d2, Nr4a1, Nrap, Nudt3, Pde4dip, Pdha1, Pfkm,
Pgm2, Phka1, Phlda3, Phpt1, Pkdcc, Pla2g12a, Pnpla2, Ppp1r3c, Prdx3, Prkar2a, Psmd4, Psmd8, Psme4, Ptp4a3, Pvalb, Pxmp2, Pygm, Rab12, Rab7, Rabac1, Rbm38, Retreg1, Rnf10, Rnf167, Rpl37,
Rtn2, Ryr1, Sar1b, Scd1, Sdhb, Sdhc, Sgca, Slc25a20, Slc25a25, Slc2a4, Smyd1, Sod1, Sqstm1, St3gal5, Tcea3, Me1, Tef, Timm23, Timp3, Tle5, Tnnt3, Tpi1, Tpt1, Ubc, Ube2b,
Usp2, Usp24, Wnk2, Xpr1, Ybx1, Ybx3

Gene list: Dmd Deficiency mouse GSE897 sample 912
Study: GSE897
